AA-19-SX47_0.01uM
Homo sapiens, Harmonizome dataset NIBR DRUG-seq U2OS MoA Box Gene Expression Profiles

Dose=0.01uM, 2-(3,4-Dichlorophenyl)-1-[2-(1-pyrrolidinylmethyl)-1-piperidinyl]ethanone, OPRK1 agonist targeting OPRK1 (Novartis, 5244802)

Link: https://pubchem.ncbi.nlm.nih.gov/compound/5244802
Set type: drug perturbation
Association: gene-drug perturbation associations by differential expression of gene following drug perturbation
Measurement: gene expression by RNA-seq

Increased expression (27):
- RPS14 (ribosomal protein S14)
- ATOX1 (antioxidant 1 copper chaperone)
- RPL38 (ribosomal protein L38)
- ROMO1 (reactive oxygen species modulator 1)
- BUD31 (BUD31 spliceosome associated protein)
- FES (FES proto-oncogene, tyrosine kinase)
- RPS15 (ribosomal protein S15)
- RPS29 (ribosomal protein S29)
- OST4 (oligosaccharyltransferase complex subunit 4, non-catalytic)
- NDUFA9 (NADH:ubiquinone oxidoreductase subunit A9)
- RPL18A (ribosomal protein L18a)
- ATP5F1E (ATP synthase F1 subunit epsilon)
- RPS21 (ribosomal protein S21)
- CISD3 (CDGSH iron sulfur domain 3)
- RPS5 (ribosomal protein S5)
- RPL37A (ribosomal protein L37a)
- LGALS1 (galectin 1)
- C12orf57 (chromosome 12 open reading frame 57)
- RPS18 (ribosomal protein S18)
- RPS16 (ribosomal protein S16)
- RPLP2 (ribosomal protein lateral stalk subunit P2)
- UQCR11 (ubiquinol-cytochrome c reductase, complex III subunit XI)
- TMEM9 (transmembrane protein 9)
- UBC (ubiquitin C)
- COX8A (cytochrome c oxidase subunit 8A)
- COX6B1 (cytochrome c oxidase subunit 6B1)
- S100A9 (S100 calcium binding protein A9)

Decreased expression (5):
- NCAPH (non-SMC condensin I complex subunit H)
- LRRC37B (leucine rich repeat containing 37B)
- GNAS (GNAS complex locus)
- TOP2B (DNA topoisomerase II beta)
- CDC42BPB (CDC42 binding protein kinase beta)
